# CRCGN013_HEPG2_24H:G12

Organism: Homo sapiens
Source: Harmonizome dataset Carcinogenome Chemical Perturbation Carcinogenicity Signatures
Set type: small molecule perturbation
Association: gene-small molecule perturbation associations by differential expression of gene following small molecule perturbation
Measurement: gene expression by L1000 assay

sodium-nitrite 1.28 um perturbation at 24 h in HEPG2 (Carcinogenome)

Increased expression (25):
LCN2, TATDN2, CAPN1, ABHD6, HLA-DMA, PPARG, ADAT1, IKBKE, UBR7, EPHB2, BACE2, MYLK, RRAGA, ABCC5, PSMD10, GNAI2, NSDHL, SLC25A14, SSBP2, PAF1, DYNLT3, VGLL4, GFOD1, JADE2, ADAM10

Decreased expression (39):
- ST6GALNAC2 (ST6 N-acetylgalactosaminide alpha-2,6-sialyltransferase 2)
- GNAS (GNAS complex locus)
- FGFR4 (fibroblast growth factor receptor 4)
- KDM3A (lysine demethylase 3A)
- ELAC2 (elaC ribonuclease Z 2)
- PCNA (proliferating cell nuclear antigen)
- LDHD (lactate dehydrogenase D)
- OXA1L (OXA1L mitochondrial inner membrane insertase)
- HSD17B11 (hydroxysteroid 17-beta dehydrogenase 11)
- ILK (integrin linked kinase)
- DHRS7 (dehydrogenase/reductase 7)
- S100A4 (S100 calcium binding protein A4)
- ZNF586 (zinc finger protein 586)
- SLC35F2 (solute carrier family 35 member F2)
- TLR4 (toll like receptor 4)
- RNF32 (ring finger protein 32)
- MAP4K4 (mitogen-activated protein kinase kinase kinase kinase 4)
- MAP7 (microtubule associated protein 7)
- IFT54 (intraflagellar transport 54)
- CTNND1 (catenin delta 1)
- PRDM5 (PR/SET domain 5)
- ENTREP1 (endosomal transmembrane epsin interactor 1)
- IARS2 (isoleucyl-tRNA synthetase 2, mitochondrial)
- TEX10 (testis expressed 10)
- EMC10 (ER membrane protein complex subunit 10)
- HEY2 (hes related family bHLH transcription factor with YRPW motif 2)
- HERPUD1 (homocysteine inducible ER protein with ubiquitin like domain 1)
- LATS1 (large tumor suppressor kinase 1)
- RAPSN (receptor associated protein of the synapse)
- TBC1D22B (TBC1 domain family member 22B)
- P2RX3 (purinergic receptor P2X 3)
- ERBB2 (erb-b2 receptor tyrosine kinase 2)
- BNC1 (basonuclin zinc finger protein 1)
- WDR7 (WD repeat domain 7)
- DUSP11 (dual specificity phosphatase 11)
- NRIP1 (nuclear receptor interacting protein 1)
- HOXC13 (homeobox C13)
- PSORS1C1 (psoriasis susceptibility 1 candidate 1)
- ONECUT1 (one cut homeobox 1)
